Organism: Homo sapiens
Source: Harmonizome dataset CMAP Signatures of Differentially Expressed Genes for Small Molecules
Set type: small molecule perturbation
Association: gene-small molecule associations by differential expression of gene following small molecule perturbation
Measurement: gene expression by microarray

Increased expression (100):
EPAS1, EXOC7, H2AC13, MYOZ3, PLCD1, BPI, ZNF783, CELSR3, PLCG1, HDAC11, SLC23A2, NOP16, QTRT1, TNK2, SLC6A6, PRICKLE3, APOM, ABO, AKAP6, COL11A2, MID1, MEFV, EPHB6, DENND2B, CD22,
ABCA2, ATP1B1, ST3GAL6, NUDT18, OXTR, MIOS, HDAC7, UBA6, STAB1, GALK1, AP5S1, NOVA1, CDC25C, SMURF1, NRF1, PDGFB, BTN3A1, PTPRS, ZNF695, DES, PADI2, MR1, GPR21, ZNF428, PDLIM7,
MVK, SULT4A1, ARHGAP1, B4GALT2, PPT2, ZNF512B, FBXW10B, RASGRP2, ETV1, PTK2B, SLC16A5, SMG5, IGFBP5, IL12RB1, ZER1, CDKN2A, TSC22D4, ZNF549, KHK, RBFOX2, ATN1, RAD51B, PLAA, RAP1GAP, SIGLEC7,
GNG3, HFE, RAB6A, MET, WWC1, DDX31, ENTPD5, CD180, PBXIP1, DHODH, KCNAB1, THBS3, SPTLC2, LRRC23, PI4KB, TNFRSF25, H4C5, CUX1, LSM4, MLLT10, CDKL1, DNAI4, ASAP3, CLTA, GPR153

Decreased expression (99):
ACSL4, ACTR8, ADRB2, AGO1, AGO3, AHR, AMIGO2, ATP8B1, BAP1, CA5BP1, CCNJ, CD3D, CD69, CD9, CIDEB, CLEC7A, CLK1, COQ3, CPAP, CRYBB2P1, CX3CR1, DENND2D, DHRS9, DNMBP, ECM1,
EMSY, FADD, FAM184A, FHIT, FUT8, FYCO1, GEM, GID4, GK3, GPR85, GRAMD1B, HCAR3, HECTD3, HIRA, HLA-DMA, ICAM4, INHBE, INPP5E, IREB2, KIF13B, KIF18A, LINS1, MAFB, MAP1S, MCRS1,
MRPL44, MTCP1, MX1, MYBL1, NABP2, OLR1, OSGEPL1, P2RX5, PBLD, PDZD7, PHACTR1, POMGNT1, PPDPF, PPP3R1, PSME3IP1, PTH2R, PTX3, RARS1, RGS13, RNF11, RNF121, RPL23AP32, RPL23AP7, RPS6KB2, RUSC2,
SALL2, SARS2, SCML1, SCRN3, SFXN1, SLC4A1AP, SLC4A2, SPIDR, TMA16, TMED1, TMEM115, TOPORS, TRAF6, UBQLN4, USP32, VNN2, WDR13, XPC, ZBTB10, ZBTB48, ZNF10, ZNF443, ZNF83, ZNF862

Set: lymecycline-2953
